Organism: Homo sapiens
Source: Enrichr library Disease Perturbations from GEO
Set type: genes differentially expressed in disease samples or models against controls
Resource: http://www.ncbi.nlm.nih.gov/geo/

Up-regulated or higher (307):
OLFM1, XPC, RPS26, IL11, WDFY2, TOM1, CSMD3, RAB23, EXT1, BPIFA3, CAMSAP1, NPTX1, NCF4, MBNL2, ADCK1, RABEP1, LOC645645, ALPG, EVC, TNFRSF12A, CLIC6, PRO2012, GSC, HTRA1, SRRM3,
SAMM50, PLA2G2E, LHX2, AJUBA, MAS1, LMAN2L, AGMAT, FAM161B, FGFRL1, NCS1, TAB3, TRIM48, KCNK6, ZNF284, SGSM2, LALBA, MVD, CST5, SGTB, MARS1, SPINK6, ZFHX4, TUBAL3, GDAP1, PPP4R1,
STOML1, FAM43A, DPY19L2, DOK2, DRC3, UNC119, PATJ, USF1, TACC3, VIRMA, GMDS, GET4, CCDC24, GNPTAB, RUNDC3B, MEST, CAMK2N1, BPIFB4, NAP1L4, PLEK2, PTOV1, TMEM268, UBE2M, LPAR3, CHRNA3,
AS3MT, TWSG1, DNAI2, HSD17B3, TMEM234, BROX, MYH4, MLLT10, SLC19A4P, ANKRD13A, NT5DC2, GNB2, LRP11, CCR9, ITIH2, TEX28, EFHD1, RAB25, MROH2B, FERMT1, SYNC, KRT73, PLEKHB1, PIK3IP1, GPC5,
ANGPT2, MAF1, ADAM23, PDCL2, FCRL3, VWA5A, ZNF496, ARFGAP2, KIF3C, ZNF48, PABPC4, NOCT, EDN3, ELP5, GPS1, BCAS4, DOK6, CNPPD1, PPP1R13B, SCYL1, LIX1, SLC38A2, C1orf74, ARNT2, PFKFB1,
LOC100507431, GYPA, TXNRD1, ANK1, SLC15A1, TLR5, ACAP1, NUCB1, ANKRD9, PPME1, NECAB2, GSTM4, CHUK, ADORA2B, AKAP12, USP44, IZUMO4, EWSR1, IST1, RARB, FAM167A-AS1, KCNC1, FN1, NAPB, PDZD8,
AFF3, NPBWR2, MRPL49, IKBKE, MDN1, TNNT2, NR2F6, KLF7, COLGALT2, RRM2, HDGFL2, SLC35F2, CSRNP1, ACACA, INPP5E, SEPTIN2, SOX11, ARPC4, TGIF2, OBP2A, SNIP1, PMCHL1, PRSS55, ZNF174, MALAT1,
TRIM50, RARRES1, AQP11, ST6GALNAC6, CXCR2, TTF2, DEFB125, CFH, BRD2, ARSG, ZMAT5, NNMT, MGST2, YKT6, ADH4, IGHA1, SH3D19, TM2D2, MUC16, CALHM5, UPK3A, PLCB3, NUDT11, SESN3, LGALSL,
STX6, SLC6A14, SERPINI1, TOP2A, PDE9A, NFATC1, ELOA2, DHRS7B, DACH2, ANKRD53, ADAR, CCDC40, TRAF3IP2, ANKRD36BP1, TAS2R45, ZP1, RBM15, ORC1, JOSD1, PIK3CD, ALPK2, GTF2A1, SLC35G2, FAM81B, TNMD,
GNGT1, SERPINF2, LAIR2, CENPK, RPRM, CDH10, CXXC4, CNGB3, MUCL1, B3GNT5, EPYC, CACNG2, IL23R, YAP1, EML1, GCGR, CDADC1, KLRC1, TNFRSF9, POU3F2, PEF1, DYSF, SLC12A2, ZGPAT, CTNNAL1,
TRIO, WEE1, ADGRG7, YWHAG, SAMD13, ST6GALNAC2, RFX6, OSR2, AKT1, CTBP2, HSD11B2, RASSF5, EPS15L1, CCDC198, PACSIN1, RBBP5, COX7A1, DDX6, XCL1, WNT7A, GPR22, MIPEP, HSPG2, RNF216, OR4K5,
CRKL, MOGAT1, CLTC-IT1, OPRM1, MRO, ZNF462, NTN4, C20orf96, REP15, CMTM1, CNTNAP5, XAGE2, NR2E3, RRP1, C19orf33, RHOB, ENC1, ALOX12, TBCB, NELFB, GPM6B, KLHL41, HLA-A, PIGA, TTLL2,
ZNF653, APOL5, PAWR, KBTBD3, TSC22D1, CDR1, RHOJ

Down-regulated or lower (293):
ABCC3, ADAM28, ADAMTS2, ADTRP, AIF1, ALDH2, ALDH7A1, APOBEC3B, APOC1, AQP9, ARHGAP11A, ARHGEF10, ARL13B, ARMC2, ARMC9, ATP8A1, BACE1, BASP1, BOD1L1, BRCA2, BRIP1, C11orf40, C16orf46, C4orf46, CALHM6,
CARD9, CARF, CASR, CATSPER3, CCDC50, CCL2, CCL7, CCR2, CD14, CD160, CD1B, CD302, CD36, CDCA7, CDH16, CDO1, CEBPD, CHN1, CITED1, CLEC4A, CLEC4E, CLECL1, CMPK2, CMTM2, CPM,
CRHBP, CSF1R, CSRNP3, CSTA, CTSZ, CXCL1, CXCL10, CXCL11, CXCL2, CXCL3, CYBB, CYP2A7, CYP4F2, DCAF4, DDX60, DGCR5, DHX58, DNAAF4, DSC1, DTWD2, DUSP1, DUSP6, DYNLRB2, EDDM3A, EGR1,
EIF2AK2, ELMO1, EMILIN2, FADS1, FAM216A, FANCA, FANK1, FBP1, FBXO6, FCGR2A, FCGR2B, FCN1, FGD2, FGL2, FMNL3, FOS, FPR1, FRY, FSBP, FST, FXYD6, GADD45G, GAL3ST1, GAS2L2, GASK1B,
GBP1, GBP5, GDF2, GNAT1, GPM6A, GPNMB, GRM4, HCK, HECTD2, HERC5, HFE, HILPDA, HLA-DMB, HLA-DQA1, HLA-DQB1, HLA-DRA, HLA-DRB1, HLA-DRB5, HNMT, HOXB2, IDO1, IFI27, IFI30, IFI44, IFI44L,
IFIT1, IFIT2, IFIT3, IFNGR2, IGFALS, IL1B, IL1RN, IL4I1, IL6, INTS2, IRF5, IRX2-DT, ISG15, ITGA6, KANK1, KBTBD6, KCNJ5-AS1, KCNMB4, KLRB1, KRT2, KRT6A, KYNU, LAMP3, LAP3, LEFTY1,
LGMN, LILRA3, LILRB2, LIM2, LINC00115, LMCD1, LMO2, LMX1B, LOC100506282, LOC90768, LY6E, LY96, LYN, MAFB, MARCHF1, MARCKS, MBL2, MDGA1, MEF2C, METAP1D, MILR1, MMP19, MS4A4A, MT2A, MX1,
MX2, MYCN, MYO1E, MYO3B, MYZAP, MZB1, NCF2, NDC80, OAS1, OAS3, OGN, OR51F1, OR52H1, OTOA, P2RX7, PABIR3, PACRGL, PARP9, PDGFRB, PDZK1, PEBP4, PGLYRP2, PGLYRP4, PLA2G7, PLBD1,
PLSCR1, PLXDC1, POLR3G, PRELID3A, PRSS23, PSPH, PSPHP1, PTGIS, PTGR2, PTGS1, PYGL, RAMP1, RASL11A, RBAK, RERG, RHOBTB3, RHOV, RIGI, RNF112, RNF183, RSAD2, RTP4, RUFY3, S100A8, S100A9,
S100B, SAMD9, SAMD9L, SAMHD1, SAT1, SAXO6, SCTR, SERPING1, SGK1, SHTN1, SIGLEC5, SIPA1L2, SLAMF8, SLC15A3, SLC16A5, SLC26A3, SLC38A6, SLC39A11, SLC9B1, SLCO2B1, SLFN13, SOBP, SPATS2L, SPP1, SSX2IP,
ST6GALNAC1, STAT1, STK33, SULF2, SYK, TAS2R5, TCF4, TCIM, TCN2, TEX101, TGFBI, THBD, TLCD3B, TLR2, TMEM51, TMEM74B, TMPRSS5, TNFSF11, TP73, TRAV20, TRIM22, TRIM36, TRIM9, TSPAN2, TSPYL5,
TTN, TUBB6, TYMP, TYROBP, USP18, UTS2, UTY, VPREB3, WDR17, WDR5B, XAF1, ZEB1, ZFYVE16, ZNF248, ZNF415, ZNF467, ZNF568, ZNF646

Gene set: melanoma DOID-1909 human GSE6887 sample 950
Study: GSE6887
